Organism: Homo sapiens
Source: Enrichr library LINCS L1000 Chem Pert Consensus Sigs
Set type: genes differentially expressed after treatment with a drug or compound
Resource: https://maayanlab.cloud/sigcom-lincs/#/Download

Up-regulated or higher (243):
ADCY2, ADGRA3, ADGRG2, AK1, ALDH1A1, ANGPT1, ANP32A, ARNT2, ATP10D, ATRN, ATXN7L3B, AZU1, BAD, BCL11A, BCLAF1, BEX1, CA2, CBX5, CCL2, CCNB1IP1, CD19, CD1E, CD200, CD40, CD8A,
CDC20, CDK6, CDR2L, CEACAM8, CHI3L1, CHIT1, CKAP4, CLC, CLIP2, COG7, COL4A5, COL9A2, CP, CRISP3, CRMP1, CSRP1, CTSG, CXCL9, CYB561, CYC1, CYP4B1, DDX3X, DEFA4, DLGAP5, DPP3,
DUSP2, DZANK1, EFHC1, EFNA5, EHBP1, ELANE, ELAVL1, EPN2, ETF1, EXOSC4, EXOSC7, FAM107A, FARSA, FASTKD5, FBXO21, FCHO1, FCN3, FEZ1, FOLR1, FRZB, FUBP1, GAL, GALNT3, GATA2, GBP1,
GLIPR1, GRWD1, GZMK, HBD, HGD, HLA-DMB, HLA-DQB1, HMBS, HMGCS2, HNRNPA0, HNRNPM, HOXB2, HP, HPGD, HSPA8, ID1, ID3, ID4, IFRD2, IFT57, IKBKE, IRF8, ISOC2, ITGA6, ITM2C,
ITPA, JMJD6, KCNN3, KCNN4, KIF20A, KRT18, KRT19, KRT7, KRT8, KRT81, LAPTM4B, LBH, LCK, LDOC1, LEF1, LPCAT3, LRCH4, LRRC59, LTA4H, LTB, LYPD1, MAGEA3, MAGEA6, MAGED1, MAP7,
MEIS1, MEN1, MMP7, MRPS12, MS4A3, MUC16, MYH10, NCAPD3, NDRG3, NDUFS2, NLRP2, NNMT, NOC3L, NOL11, NOP16, NOP2, NOP56, NPTX2, NXN, ODC1, ORC1, ORM1, P3H2, PAFAH1B1, PAK3,
PAK4, PAX5, PBX3, PCDH9, PEG10, PERP, PFDN2, PIEZO1, PLAC8, PON3, POU2AF1, PPOX, PPP1R3C, PPP2R1B, PRG3, PRKCA, PRKCB, PRTN3, PSMC3, PSME4, PSMF1, PTDSS1, PTMS, PXDN, PXMP2,
RBCK1, RBM38, REXO2, RFC2, RFX5, RHOF, RIPK4, RNASE2, RNASET2, RPF1, RPL10, RRS1, S100A8, SALL2, SCGB2A1, SELENBP1, SENP6, SIK1, SIRPA, SLC2A1, SLC35A3, SLC38A1, SLPI, SNRPB, SNRPB2,
SORL1, SOX11, SOX9, SPA17, SPEN, SPOCK2, SPON1, SRF, SRSF1, SSRP1, ST6GAL1, STAP1, STEAP3, STIP1, STK26, TASP1, TFF2, TFPI2, TFRC, TGFBR2, TGM2, TM4SF1, TMEM131L, TMPRSS2, TMPRSS3,
TRIM14, TRIM29, TSPAN8, TSPOAP1, TSPYL4, TSPYL5, TUBA4B, UBE2J1, UBE2S, UNC119B, UQCRFS1, USP21, USP7, VPS16, WT1, YKT6, ZBED5, ZFP36L2

Down-regulated or lower (246):
S1PR1, PHF11, MYL12B, CTSH, PPP2R3C, WASL, CHIC2, IL1R1, SLA, RHOB, AMACR, RRAGD, RHOQ, TPD52L2, IER5, TNNT1, GPR137B, SNX10, KLF4, SPARCL1, EGR3, TUBB2A, HAL, SNAPC1, DNAJB4,
CCNG2, NGRN, IFITM1, MDM2, ATP6V1E1, AK4, SELENOP, TSNAX, OASL, PRKAR1A, CD36, CCR1, SOAT1, ZBTB18, COL11A1, VEGFA, KCNJ15, MCUR1, ENPEP, NEU1, TYRP1, LHFPL6, OLFML2B, PSEN1, PAK1,
TBC1D9, GALNT6, NFAT5, RELN, MCAM, ADAMTS5, CD93, JARID2, RTN2, SUCLA2, CTSC, INSIG1, GTF3A, TRIM8, SLC16A6, PLEKHA5, CDKN2A, DCPH1, E2F2, ADM, F13A1, MT1M, SCD, TMEM176A, SERPINF1,
RNF19B, EPB41L3, CLEC7A, STC2, MAFB, TFPI, PFKFB3, MAGT1, HMOX1, PSPC1, PLIN2, ARPP19, SULT1C2, UCP2, ALDH1A3, GATA3, IL6, PCSK5, HSPA13, EIF1AY, CXCL14, COX7A1, LPCAT1, LUM, MGLL,
RNF187, PTGS2, PDLIM1, FOSL2, FBXO11, VWF, TKTL1, FGF13, ATP6V1D, TBX3, AOC1, TGIF1, CLEC3B, CYP1B1, RAB38, RGS5, KRAS, AQP9, SPINK1, GDF15, DMD, VCAN, ZIC1, PHLDA1, QKI,
ATF3, SAT1, CXCL3, DLK1, TXNIP, KLF6, PLAT, EVA1B, PAIP1, HBP1, ATP1A2, TSC22D3, PLAU, TUBB2B, IFI27, SPOCK1, HBEGF, IFIT3, PBLD, RUNDC3B, CYBA, COL3A1, DIO2, APOD, AGTR1,
IFI6, MTUS1, HILPDA, IFIT1, IRF7, LPAR1, HSPA6, PCK2, GPM6B, SSR3, OPHN1, GABARAPL1, UPP1, BNIP3L, CHN2, COL15A1, CHMP5, SLC35A5, COCH, NUTF2, NQO2, DCK, MAF, CFB, CD55,
STOM, ABCA8, KLF2, PTPRD, NEK3, ATP6V1G1, ENPP4, C5AR1, ACSL4, TCN2, MAP1LC3B, MET, ATP6V1H, ADAP2, PYROXD1, DDIT4, KCNJ2, ACAA2, PLXDC1, SIRT1, TUBB6, MICB, GK, MTHFD2, IL1RN,
PDE1A, TPM3, CRYL1, TMEM176B, CXCL2, MS4A4A, F3, S100A11, KLHL24, KRABD4, CNOT4, SLC3A1, VDAC1, MMP19, SLC39A6, CASP2, FBLN2, CTSA, XBP1, ACKR3, RNASE1, UBE2D1, DHRS7, NRBF2, APOLD1,
TSC22D2, VPS35, RP2, HNRNPH2, ARMCX3, BIN1, CSTB, JCHAIN, ZEB2, IGF1, BPHL, CFD, BDH2, PDGFA, HERPUD1, ACVR1, RORA, SQSTM1, SERPINA1, TFF3, ALDH1A2

Gene set: Dictamnine
